# CRCGN015_MCF10A.TP53.M_24H:H13

Organism: Homo sapiens
Source: Harmonizome dataset Carcinogenome Chemical Perturbation Carcinogenicity Signatures
Set type: small molecule perturbation
Association: gene-small molecule perturbation associations by differential expression of gene following small molecule perturbation
Measurement: gene expression by L1000 assay

methyl methacrylate 98.44 um perturbation at 24 h in MCF10A.TP53.M (Carcinogenome)

Increased expression (25):
- PPARG (peroxisome proliferator activated receptor gamma)
- GNAI1 (G protein subunit alpha i1)
- CXCR4 (C-X-C motif chemokine receptor 4)
- WIF1 (Wnt inhibitory factor 1)
- STAP2 (signal transducing adaptor family member 2)
- TBX2 (T-box transcription factor 2)
- MYC (MYC proto-oncogene, bHLH transcription factor)
- HBA1 (hemoglobin subunit alpha 1)
- HBB (hemoglobin subunit beta)
- HMGA2 (high mobility group AT-hook 2)
- OXCT1 (3-oxoacid CoA-transferase 1)
- TNIP1 (TNFAIP3 interacting protein 1)
- NFATC3 (nuclear factor of activated T cells 3)
- FCHO1 (FCH and mu domain containing endocytic adaptor 1)
- CETN3 (centrin 3)
- AMZ2 (archaelysin family metallopeptidase 2)
- SLC6A15 (solute carrier family 6 member 15)
- CNRIP1 (cannabinoid receptor interacting protein 1)
- PYCARD (PYD and CARD domain containing)
- TMEM50A (transmembrane protein 50A)
- NETO2 (neuropilin and tolloid like 2)
- GADD45A (growth arrest and DNA damage inducible alpha)
- FABP4 (fatty acid binding protein 4)
- POLD4 (DNA polymerase delta 4, accessory subunit)
- CH25H (cholesterol 25-hydroxylase)

Decreased expression (32):
- COG2 (component of oligomeric golgi complex 2)
- TERF2IP (TERF2 interacting protein)
- PCCB (propionyl-CoA carboxylase subunit beta)
- ANKRD10 (ankyrin repeat domain 10)
- CTNND1 (catenin delta 1)
- HOXA5 (homeobox A5)
- FPGS (folylpolyglutamate synthase)
- INSIG1 (insulin induced gene 1)
- PIK3C2B (phosphatidylinositol-4-phosphate 3-kinase catalytic subunit type 2 beta)
- HSPB1 (heat shock protein family B (small) member 1)
- DDIT4 (DNA damage inducible transcript 4)
- RNF139 (ring finger protein 139)
- BPGM (bisphosphoglycerate mutase)
- VPS33B (VPS33B late endosome and lysosome associated)
- EHD1 (EH domain containing 1)
- POLR3B (RNA polymerase III subunit B)
- MINDY1 (MINDY lysine 48 deubiquitinase 1)
- BNIP1 (BCL2 interacting protein 1)
- ARFIP2 (ARF interacting protein 2)
- TENM1 (teneurin transmembrane protein 1)
- RBM15B (RNA binding motif protein 15B)
- SMNDC1 (survival motor neuron domain containing 1)
- DPP6 (dipeptidyl peptidase like 6)
- TH (tyrosine hydroxylase)
- NAP1L2 (nucleosome assembly protein 1 like 2)
- ALDOC (aldolase, fructose-bisphosphate C)
- GABARAPL2 (GABA type A receptor associated protein like 2)
- KIAA0513 (KIAA0513)
- SLC35A1 (solute carrier family 35 member A1)
- TMX2 (thioredoxin related transmembrane protein 2)
- PRR15L (proline rich 15 like)
- DNM3 (dynamin 3)
